Gene set: P2RX4 knockdown 96h A375
Species: Homo sapiens
Database: Enrichr library L1000 Kinase and GPCR Perturbations
Set type: genes differentially expressed after knockdown, knockout, mutation or overexpression of the named gene
Resource: https://clue.io/

Up-regulated or higher (300):
MEAK7, ESRRB, RSAD2, HGH1, IL36R, PCDHGC3, SLC6A7, MAPK4, MBL1P, LOC100131532, PXN, KIR3DS1, PCDHA5, EPCIP, STK11, EHMT1, RNFT1, GP9, ADGRE2, FAM153A, TDRD12, CNTRL, FST, CD84, MTAP,
CEACAM21, TPMT, BAIAP3, STOML1, KCNMB2, C1QTNF1, TLE1, BRME1, HOXB5, EML2, HCG4B, SEC14L4, RAPGEF3, SQOR, PLEKHH3, TP53I11, SLC68A1, CEP83, HUWE1, XRCC2, TRPC2, WDR46, PIK3R2, BTG3, ZNF79,
HEXB, CYP7A1, H4C7, DRD4, GPR75, RIMS2, NRDE2, KRT33B, WRNIP1, CHRM2, CMA1, ABCC9, SARDH, MAP1LC3B, RGS14, INTS1, ZNF587, MAP3K13, IDH3G, ATF2, DOCK6, NPFF, GPRC5D, ATOSB, DDR1,
SOX14, APAF1, SS18, TBC1D30, FUT5, CUL1, PAGE4, HROB, PRLH, FRMPD1, AHSA1, CYB5R1, ANKRD12, TASL, RAB26, DLEC1, SLC22A14, CXXC4, MYC, CTAGE9, KMT2D, CHAT, FBXL6, MTMR8, KLF17P1,
OPN1SW, MGC12488, LRP1, E2F2, NFIX, DSTYK, ATP8B3, SOX1, TACR2, WIZ, CEP164, C5AR2, NELFE, CRX, TTLL5, NPAP1, LMTK2, THPO, XCR1, ADAM19, KPNA6, BRCC3, LLPH, RSPH6A, STRN,
SLC4A5, HEYL, MYH15, RCVRN, UPK2, FAM20B, RALGDS, SLC38A7, APIP, TRAPPC9, TAS2R14, MLLT1, GRIA4, HOXD9, KLF2, KLHL1, SPRR3, HOXB9, PSEN1, TPP2, RNF126, KCNH6, GPR176, DMWD, NDUFV2,
LOC729799, CRYGA, CYP4A11, ZNF343, CFAP410, AGAP1, USP6, CASP5, SLC9A7, LPAR3, CHRM4, PLEKHB2, MTHFR, NEU3, S1PR5, LOC100130354, TAS2R7, SRF, ZNF814, HNF4A, ZNF510, KXD1, ADRA2C, CACNB1, NOP14-AS1,
ZBTB7C, GEMIN8, DTNB, DENND6B, NOCT, CNTN2, ANXA2P1, BCAS2, AFDN, HSP90AA1, AFF2, SENP2, NOS1, FAM193B, SNX10, BAG6, ELL, ZNF556, POMC, KMT2A, CABP5, TKFC, BRSK2, KCNK2, MRPL41,
TUBGCP4, ABL1, MFAP3L, ZNF771, PROC, KRTAP5-9, EXT1, MECP2, ADAM17, RAD23A, ITSN2, GPR183, MZF1, OTOF, USP34, SLC14A2, KIR2DL3, HFE, COL1A1, GPR68, HNF1A, SPTBN5, CDK13, FAM169A, PTPN21,
RPS6KA5, SERPINA5, TWF1, CD22, FETUB, IFT56, MMP17, HES1, KCNH1, ORC3, FTCD, LMF1, ADAM5, TNK2, SIKE1, AIRE, ZNF135, TRPA1, APC2, STAM2, TCL6, CHRNE, EMP2, TEX28, KLF8,
NDUFA8, PAX8, GUSBP11, CEMP1, REX1BD, BCL2L13, GOLGA8G, MX1, PAX1, EEF1AKMT2, EXO5, FAT1, CRYGC, KRT4, MAGIX, IGF1R, HOXB8, GPR88, TAF6L, PRAMEF11, RAB6A, ZNF14, ZNF350, SLC26A1, FGD1,
ARL4D, APOC4, ZFPL1, KCNG2, CEP41, WNT1, CYBB, HESX1, LOC155060, FBXO3, ASIP, CHRND, RUSF1, KCNQ2, ELP6, FN3KRP, SLC12A3, POMT1, MED13L, XYLB, CGRRF1, ITGA2, OVOL1, ZMYND11, MYRF

Down-regulated or lower (300):
TYR, SDR39U1, CCDC28A, OR3A2, EEF1A1, UTP18, TUBA4A, HTR7, PANK2, PKM, KIF1A, RAB5B, RPL36A, NDUFB3, SOCS1, PRDM5, COASY, DPH2, MED4, TMEM80, CFTR, CENPS, POM121L9P, SOBP, LY6G5C,
SKAP2, ORC6, SIL1, RBCK1, SIDT2, MAP1LC3C, PSMD5, FEV, SLC15A1, DYNC1LI1, SH3TC2, JADE2, SLC66A1, CPS1-IT1, RPS4X, ARFRP1, TTC1, BCKDHB, COX10, MTIF2, F10, RPL22, BUB1, NEIL3, SERINC1,
MRPS14, SIRPB1, NUFIP1, LY75, ENSA, DOLPP1, REEP5, RETSAT, ZBTB32, TRGV5, MPL, TYW2, CCDC28B, CATSPERB, MRTFA, GALK1, WDR12, CDC123, ZNF287, KYAT1, ACAT1, PDSS1, PIGC, TMPRSS5, NDUFAF5,
PHTF1, CCNT2, KIDINS220, FBXO5, UQCC1, NOC2L, MGST2, ATXN2L, SCLY, MRPL46, TRAF6, TM2D1, VCAN, SLC38A1, HMHB1, PUM3, GTF3C2, APMAP, NAGLU, NUP205, SAGE1, CXCR2, C13ORF41, RPL39, OR7E36P,
GGT5, RMND5B, TBC1D8, CAMK2G, FAM66D, MYH7, BABAM1, RCC1L, FZR1, ACTG1, CCN3, CFAP44, RERE, CDR2L, NELFB, TARBP2, ADPGK, ZDHHC3, TMPO, KIF15, ADH7, IFNA10, ABRAXAS2, CLBA1, ATG16L1,
NDUFA9, R3HCC1L, GPR31, DNA2, PUS1, QTRT2, SCP2, ICMT, GLRX3, GNAT3, RAD9A, MBD4, CD79A, EPHA5, TOP3A, PHF8, EPO, MLYCD, MRPL19, MNMIP1, L1CAM, C3, LYPLA2P1, XKR8, MSL2,
SLC39A8, TNNC1, FKBP1B, PQBP1, UBIAD1, LINC00328, PGK1, RITA1, AP5Z1, UROD, MID1IP1, PPP4R2, PRKAA2, KIR3DX1, HPCAL4, RPS14, SLC18A1, GLE1, PDE1C, CXCR3, SS18L2, THAP11, SLC36A1, DIAPH3, RPL7A,
GDF9, PMVK, ACSF2, FAM131B, SLC25A14, BBIP1, RPL32, MARCHF3, AP5S1, GOT1, CORO7, BFAR, FEZF2, KLF4, PLXNA3, RGS3, SLC27A5, PTTG3P, TTLL3, DNAJC9, KRT36, RPS24, UBA2, KCNC2, SDC1,
POLR2C, GTPBP4, PRIM1, BAG1, DDOST, RPS10, DPP8, RPL34, AKAP6, PCNA, TXLNG, ANKZF1, RPL30, CHD8, BDH1, SPATA2, CYP2A7, ATAD3A, TM9SF3, MRPS12, APOL6, ERP44, SEPHS1, TAF4, TMEM109,
RALGPS1, RPL41, DNAJC11, CBX8, MAP7D3, RPS18, VPS13A, ARMCX5, TBCB, ZFP30, ZDHHC18, EXOC6B, PPP2R5A, TTC12, ADAM10, SLC24A1, FASTKD2, ZNF174, GET3, RPSA, RPS6KA1, C1orf174, ANXA10, ULBP2, PPP3CB,
HOXA10, GOSR1, ASAP3, NUP160, ARID3B, ENTPD7, FLJ13224, RPL23A, SDF4, HNF1B, NPAS1, PASK, NIPSNAP1, TTF1, NAA80, POLR2B, TMEM164, RPL9, HDAC3, ASL, RPS23, ASCL2, PROS1, CNKSR2, OR7E24,
HIVEP1, SLC6A2, LOC57399, PRORP, NPPB, TINF2, TMEM97, SLFN12, DVL1, ADM, IL11RA, GPR25, C11orf58, RORB, NENF, PRSS2, PPM1B, ZNF428, PPP2R2B, USH1C, PAX9, ADAR, THOC5, CCNB1IP1, DDX23
